Gene list: Lidocaine-71 mg/kg in Water-Rat-Heart-3d
Species: Rattus norvegicus
Database: Enrichr library DrugMatrix
Set type: genes differentially expressed in rat or human cells and tissues after a compound
Resource: https://ntp.niehs.nih.gov/drugmatrix/

Up-regulated or higher (306):
Acaa2, Acadl, Acadm, Acadvl, Acot9, Acsl4, Acta1, Actn2, Adamts1, Adgre5, Adora3, Adprhl1, Aifm1, Akr1a1, Akr1b1, Alas1, Aldh3a2, Amhr2, Ammecr1l, Ankmy2, Ankrd10, Anxa1, Anxa2, Ap2m1, Arcn1,
Arid2, Arl2bp, Atg16l1, Atp1b1, Atp6ap2, Atp6v1f, Bag3, Baiap2, Baz1b, Bfar, Bhlhe41, Bola1, Bpnt1, Brpf1, Bst1, C10h17orf58, C13h1orf115, C1qbp, Calm2, Calm3, Capg, Casq1, Cavin3, Ccdc141, Ccdc47,
Ccl2, Ccn2, Ccng1, Cd63, Cd74, Cdc42, Cdipt, Cert1, Ciapin1, Cisd3, Clic5, Clk4, Cnn3, Cnot10, Col6a3, Commd8, Cops4, Coq10a, Coq3, Coq7, Cox10, Cox14, Cox6a2, Cpt1b, Cs,
Csrp3, Ctbs, Ctsf, Dab2ip, Dcn, Ddc, Ddi2, Decr1, Dennd5a, Diaph1, Dlc1, Dnajc15, Dnajc8, Dnpep, Dusp11, Dync1li2, Ece1, Eif2s1, Eif3g, Eif4ebp1, Eif5, Ephx2, Exosc4, Fahd2a, Fam53a,
Fbxw5, Fgf9, Fgl2, Fh, Fhl1, Fmc1, Fundc1, Fxyd2, Gadd45a, Gbe1, Gclm, Gda, Glod5, Glul, Golga7, Gpc1, Gpihbp1, Grpel1, Gspt1, Gstp1, Habp4, Hadh, Hao2, HIAT1, Hmgn1,
Hnrnpk, Hnrnpm, Hprt1, Hrc, Hspa8, Hspb7, Htra3, Id1, Ifngr1, Ing4, Inha, Itga7, Itgb1bp2, Itpa, Ivns1abp, Jade1, Kansl2, Kat2b, Khdc4, Klc1, Klhl41, Lamp1, Laptm4b, Ldb3, Ldhal1,
Lgals3, Lmcd1, Lrpprc, Lrrfip2, Lypla2, Lzts2, Mdh1, Mdh2, Med1, Mfn2, Mgp, Mrpl28, Mrpl43, Mrps27, Mrps30, Mrps7, Mrps9, Mtarc2, Mypn, Ndufa10l1, Ndufa5, Ndufb11, Ndufs7, Nedd8, Nek7,
Nfe2l2, Nfib, Ngdn, Nlgn2, Nnt, Npy, Nsmaf, Nsun2, Obscn, Osbpl9, Palm2akap2, Pccb, Pdk4, Pdlim1, Pdlim4, Pdlim5, Pdp1, Penk, Pfdn2, Pgm2, Phb2, Plk2, Pmpca, Pnpla2, Pnrc2,
Poglut3, Pola2, Popdc2, Ppfibp1, Ppp1cb, Psma2, Psma4, Psma5, Psma6, Psmb3, Psmc1, Psmd2, Psmd4, Ptcd3, Pum3, Pxmp4, Rab11a, Rab29, Rac1, Ramp2, Rapgef5, Rbm10, Rbpms, Retsat, Rfx7,
RGD1563521, RGD1564906, Rheb, Rmnd5a, Rnf10, Rnpep, Rnps1, Rpl12, Rpl6, Rps19, Rps6, Rraga, Rtl8a, S100a9, Sar1b, Scn7a, Sdcbp, Septin9, Serbp1, Sesn1, Sf3b2, Sf3b3, Slc16a1, Slc25a4, Slc40a1,
Snrpel1, Snw1, Snx33, Sox18, Sparc, Sparcl1, Srsf11, Stat3, Stradb, Stt3b, Sub1, Tagln2, Tarbp2, Tcp1, Tcp11l2, Terf2ip, Tfam, Timm23, Tle5, Tmed9, Tmem134, Tmem50a, Tnfrsf12a, Tnks2, Tns1,
Trim72, Trir, Trnt1, Tsen15, Tspan12, Tspan3, Ttc1, Tubb4b, Txn1, Txndc12, Txnip, Uba2, Ube2b, Ube2j2, Ubl3, Ugdh, Uqcrc2, Urod, Use1, Vamp5, Vdac2, Vdac3, Wbp2, Wdr18, Xirp1,
Xpo7, Xpr1, Zdhhc16, Zfand6, Zfp330, Zfp36l1

Down-regulated or lower (294):
Ugp2, Ndufb10, Hhatl, Rab3a, Mpc1, Csde1, Sln, Ddx6, Hsd17b10, LOC690109, Cox5a, Cox7b, Acsl1, Copz1, Esd, Smad5, Pla2g5, Strip1, Pfdn1, Hspa5, Atp5mc3, Crat, Ibsp, Clcn1, Cavin1,
Fam162a, Slc6a8, Pdk1, Cd36, Lamtor3, Agrn, Rps17, Map2k1, Bsg, Pacsin2, Cops9, Miga2, Trim63, Spink8, Mylk3, Atp5f1c, Pitpnb, Gabarap, Lman1, Ltbp4, Mtch2, G0s2, Rab11b, Nexn, Rai14,
R3hdm2, Qki, Kmt2b, Plpp3, Myadm, Maf1, Rpl29, Nedd4, Psmd13, Obscn, Pln, Mef2a, Atp5pb, Snapin, Slc38a2, Nptn, Plec, Pcca, Cpd, Idh3g, Kiaa1191, Pdia3, Ybx3, Chst10, Hltf,
Pkdcc, Tmcc2, Uqcrh, Mims1, Igfbp6, Hspe1, Mrpl17, Dyrk2, LOC100910973, Sgcb, Tsc22d4, Ube2g1, Atp5mc2, Mavs, Tmod1, Ppp1r3c, Ckm, Sert1, Tuba1b, Ran, Abra, Tpm4, Map1a, Slc2a4, Atp5mf,
Ybx1, Trak2, P4hb, Rpsa, Hopx, Mrps16, Pgk1, Pxmp2, RGD1561181, Map2k5, Tcf4, Rnaset2, Ndufb5, Mtus1, Alpk3, Stard7, Dek, Tacr1, Arhgap21, Eef1g, Pts, S100b, Bmal1, Il2rg, Dram2,
Sft2d1, Tpm1, Etfb, Rere, Prpf6, Kcnk3, Itm2c, Selenop, Nrbp1, Ndufs2, Lix1l, Ppp1r18, Kcnt1, Cox8b, Asic3, Papss1, Slc4a3, Son, Col6a1, Ldaf1, Brd2, Tln1, Pfdn5, Rpl32, Rpl10a,
Atf3, Adamtsl4, Rhoc, Cdkn1a, Hk1, Phospho1, Plxnd1, Amfr, Pkp2, Slc35f5, Ttc13, Foxa3, Rps8, Rnf114, Fech, Fblim1, Cyb5b, Rpl10, Dhrs7c, Cisd1, Banf1, Bckdk, Nipsnap1, Mmp15, Timm17a,
Immt, Bach1, Selenow, Suclg1, Apoo, Igfbp5, Col4a5, Myl3, Napa, Aoc3, Stau2, Acat1, Trim28, Mrpl18, Tppp3, Idh3a, Faap24, Sdhd, Hcfc1r1, Plpp7, Fhl2, Fabp4, Apoe, Dsp, Churc1,
Tpt1, Casq2, Ptgfrn, Mybpc3, Vegfa, Hmga2, Ppp3ca, Tceal8, Atp5po, Acta2, Macrod1, Btbd2, Ehd4, Depp1, Araf, Selenof, Csrp1, Ndufs6, Eef1b2, Slc48a1, Rps3a, Ndufv2, Marcksl1, Hsbp1, Echs1,
Gmpr, Acad8, Nudt4, Coa5, Abtb2, Atp5mc1, Btg2, Lrrc4b, Nrep, Timm10, Pklr, Sdhb, Mrpl41, Ghdc, Rps15, Tmem147, Ppif, Septin2, RGD1565157, Gja1, Bzw2, Smpd1, Cryab, Sptbn1, Acads,
Mrps24, Shmt2, Pcmtd2, Lrp1, Ldha, Fth1, Fos, Nudt3, Pecr, Lmod2, Atp5f1d, Hibadh, Mrps33, Adra1b, Guk1, Rpl39, Rangrf, Vegfb, Dusp2, Tjap1, Pde4dip, Slc12a7, Pcsk6, St3gal6, Gatad2b,
Serpinh1, Chpt1, Rrp7a, Hand1, Atp5f1a, Tubb5, Mag, Pgap6, Fitm1, Mlycd, Iqsec2, Tnni3, Pabir1, Rps20, Prph, Bri3, Ndufb8, Slc7a9, Ppp2r1b
